Organism: Mus musculus
Source: Enrichr library HDSigDB Mouse 2021
Set type: gene signatures collected for Huntington's disease research
Resource: https://www.hdinhd.org/

Genes (63):
- Btbd6 (BTB domain containing 6)
- Abcg2 (ATP binding cassette subfamily G member 2 (Junior blood group))
- Rpl36al (ribosomal protein L36A-like)
- Slc35f6 (solute carrier family 35, member F6)
- Cenpn (centromere protein N)
- Nkx1-2 (NK1 homeobox 2)
- Pyurf (Pigy upstream reading frame)
- Vwce (von Willebrand factor C and EGF domains)
- Trim12a (tripartite motif-containing 12A)
- Pin4 (peptidyl-prolyl cis/trans isomerase, NIMA-interacting, 4 (parvulin))
- Pgpep1 (pyroglutamyl-peptidase I)
- Cdkn1a (cyclin dependent kinase inhibitor 1A)
- Tigar (Trp53 induced glycolysis regulatory phosphatase)
- Pdzd4 (PDZ domain containing 4)
- Susd5 (sushi domain containing 5)
- Eif5a (eukaryotic translation initiation factor 5A)
- Mrpl1 (mitochondrial ribosomal protein L1)
- Alkal2 (ALK and LTK ligand 2)
- Tnfrsf10b (tumor necrosis factor receptor superfamily, member 10b)
- Mat2a (methionine adenosyltransferase 2A)
- Sesn1 (sestrin 1)
- Eda2r (ectodysplasin A2 receptor)
- Triap1 (TP53 regulated inhibitor of apoptosis 1)
- Nxt1 (NTF2-related export protein 1)
- Rpl36a (ribosomal protein L36A)
- Fabp5 (fatty acid binding protein 5, epidermal)
- Plk2 (polo like kinase 2)
- Bax (BCL2-associated X protein)
- Hnrnpdl (heterogeneous nuclear ribonucleoprotein D-like)
- Uhrf1 (ubiquitin-like, containing PHD and RING finger domains, 1)
- Pdgfra (platelet derived growth factor receptor, alpha polypeptide)
- Rtl8a (retrotransposon Gag like 8A)
- Gdf15 (growth differentiation factor 15)
- Hmgn3 (high mobility group nucleosomal binding domain 3)
- Spata18 (spermatogenesis associated 18)
- Dnaja1 (DnaJ heat shock protein family (Hsp40) member A1)
- Trim6 (tripartite motif-containing 6)
- Sdc1 (syndecan 1)
- Rrm2 (ribonucleotide reductase M2)
- Krt10 (keratin 10)
- Ptp4a1 (protein tyrosine phosphatase 4a1)
- Trpc4 (transient receptor potential cation channel, subfamily C, member 4)
- Gdf3 (growth differentiation factor 3)
- Pag1 (phosphoprotein associated with glycosphingolipid microdomains 1)
- Tfpi2 (tissue factor pathway inhibitor 2)
- Fosl1 (fos-like antigen 1)
- Pxmp2 (peroxisomal membrane protein 2)
- Dsel (dermatan sulfate epimerase-like)
- Gtf3c6 (general transcription factor IIIC, polypeptide 6, alpha)
- Inpp5d (inositol polyphosphate-5-phosphatase D)
- Tma7 (translational machinery associated 7)
- Phlda3 (pleckstrin homology like domain, family A, member 3)
- Foxj1 (forkhead box J1)
- Pdcd5 (programmed cell death 5)
- Rps27l (ribosomal protein S27-like)
- Ddb2 (damage specific DNA binding protein 2)
- Tmem97 (transmembrane protein 97)
- Nmu (neuromedin U)
- Ppm1d (protein phosphatase 1D magnesium-dependent, delta isoform)
- Socs3 (suppressor of cytokine signaling 3)
- Sfpq (splicing factor proline/glutamine rich (polypyrimidine tract binding protein associated))
- Socs2 (suppressor of cytokine signaling 2)
- Ncoa5 (nuclear receptor coactivator 5)

Gene set: Genes Down-Regulated In HD Vs Control iPSCs Before Differentiation GSE109534
Study: GSE109534
